Organism: Mus musculus
Source: Enrichr library HDSigDB Mouse 2021
Set type: gene signatures collected for Huntington's disease research
Resource: https://www.hdinhd.org/

Genes (21):
Cnot6l, Stard4, Numa1, Cdr2, Nolc1, Firre, Enpp1, Hhip, Pls1, Rbm20, Rab21, Magi1, Hif1an, Bdh1, Ptger4, Rad23b, Ip6k1, Casp9, Slc35a5, Lonrf2, Dact1

Gene list: Genes Up-Regulated In Expression In 12 Mon YAC128 HD Mice GSE18551
Study: GSE18551
